Mt1G Luhmes Sensitive Neurotoxicity GSE150005 1
Homo sapiens, Enrichr library RNAseq Automatic GEO Signatures Human

Study: GSE150005
Set type: genes differentially expressed between conditions of a GEO RNA-seq study

Up-regulated or higher (250):
ABCB6, ABCB8, ABHD10, ABHD18, ABHD6, AC004231.7, AC010091.1, AC010547.9, AC027612.6, AC127070.1, AC145212.2, ACAP3, ACO2, ACOX3, AIRIM, AKAP7, AL022067.1, AMACR, ANGPTL2, ANK1, ANKFN1, ANKS1B, AP000275.65, AP003419.11, APOBEC2,
AQP11, ARG2, ARHGAP42, ARHGDIA, ARMCX1, ARMCX7P, ASAP2, ASNSD1, B4GALNT3, BDKRB2, BEND7, BICC1, BLOC1S1, BLOC1S5-TXNDC5, BLZF1, C9orf72, CCDC61, CCNJL, CDKL3, CEP131, CFAP68, CFC1, CH507-9B2.9, CHAC1, CHAC2,
CHKB-CPT1B, CHRNA9, CKB, CKMT1B, CNIH2, CNTNAP3B, CORO7, CPNE1, CREB5, CSPP1, CTD-2021K4.1, CTD-2132N18.3, DKK1, DLG2, ECSIT, EEF2KMT, EIF3CL, ERCC5, ESPN, EZH1, FAM131A, FAM151B, FAM156B, FBXL9P, FOXN2,
FPGS, FPGT-TNNI3K, FTSJ1, GBGT1, GCSHP3, GEMIN8, GOLGA2P10, GOLGA6L10, GP1BB, GPR142, GPR37L1, GRK4, GSTCD, GUSB, H2AC19, H3C1, HEPACAM2, HID1, HINT2, HLX, HPCA, HRK, IAH1, IFIT5, IL23A,
INHBE, INMT, ISYNA1, ITIH3, JMJD7-PLA2G4B, KHDRBS2, KLHL40, LCNL1, LILRA5, LIN37, LOXL4, LRRC47, LYAR, LYPLAL1, LYSET, METTL5, MFN2, MICU3, MINK1, MLF1, MNMIP1, MTMR11, MTMR14, MUS81, MYLIP,
NAA10, NAPRT, NBPF19, NDUFV2P1, NEUROD4, NPDC1, NPM2, NPTX1, NRIP3, NT5DC1, NTAQ1, OCLN, OGFOD3, PACSIN1, PCBP4, PCDHA1, PCDHA11, PCED1A, PCOLCE2, PDK4, PDLIM7, PEX10, PGA3, PHF5A, PHOSPHO2,
PI4KAP1, PIGQ, PLEKHA6, PPIL3, PPP2R5B, PREX1, PRKCE, PRKY, PRMT6, PROCA1, PRR29, QPCTL, RAB3C, RAPGEF3, RASGRP1, RBMS1, RCE1, RELA, REX1BD, RFK, RHBDF1, RHOU, RIPK4, RP11-1415C14.4, RP11-162P23.2,
RP11-293I14.2, RP11-298I3.5, RP11-446H18.1, RP11-552F3.12, RP11-57K17.1, RP11-5P18.10, RP11-613M10.8, RP11-651P23.4, RP11-77H9.1, RP11-96L14.7, RP5-864K19.6, RPF2, RPS17, RPS27L, RPSAP48, RPTOR, RRP1, RRP7BP, RSAD1, RUMY3, SCAF1, SCLY, SDHAF4, SELENOW, SH3BP1,
SH3BP2, SIRAL2, SLC15A1, SLC26A10P, SLC31A2, SLC4A3, SLX1B, SMIM11, SMIM30, SNAPC2, SPATA18, SPATA31C1, SPIN2A, SRRD, SRSF12, ST6GALNAC4, STIMATE-MUSTN1, SVIP, TAF10, TAF12, TAF1C, TARBP1, TCEANC, TESK1, TIMM10B,
TMEM219, TNC, TNFRSF9, TSEN15, TSNAX-DISC1, TTLL7, TUBGCP6, USH1C, USP32P2, UXT, WASH2P, WASH4P, WASH5P, YJU2B, ZDHHC15, ZFAND2B, ZNF157, ZNF205, ZNF511, ZNF574, ZNF577, ZNF639, ZNF761, ZNF890P, ZNRD2

Down-regulated or lower (250):
DOCK7 VPS13D PDK1 LINC00674 TMC2 H1-0 FANCC TLE4 FAT3 CTC-471J1.10 RIT1 LOC102724560 LAMB1 TNFRSF1B ADPRHL1 BAZ2A HUWE1 RARB RP11-632K20.7 ZNF503 NCAPD2 MAP2 CTSV MMP23A LRRC3B
CTD-2616J11.11 LRBA MFAP3 RP11-411B6.6 CTD-2331H12.8 ATP1A1 PDPR GPR39 PSG2 PHYHD1 KCNC1 CDC25A TRAPPC10 RSPO3 RP11-2C24.9 RAMP2 DGAT2 HNRNPUL2 LDHA PHLDB3 HAPLN3 MDC1 HNRNPU MMP16 SIPA1L1
PDGFRB AP4M1 NAV3 CDK5R2 GON4L RP11-561B11.2 CCDC6 FAM3C2P DOLPP1 SCN5A FAM157A KLHL11 ZNF160 CXCR4 ZNF592 PPIAL4G RP4-583P15.14 VCAN ZFYVE26 MKI67 ZNF248 RBM14 JUP SLC44A2 TXNIP
KRT34 RPL17-C18orf32 ZSWIM8 GTF2IP12 MSX1 AL049829.1 ST3GAL6 PPP1R3C JAG1 RP11-1319K7.1 RP11-466H18.1 PI4K2A FLT1 DNM1P51 TNKS SALL4 EIF3C DOCK4 ANKRD37 SPTBN1 UBE2F-SCLY TENM3 HAP1 DTYMK CNP
GRPEL1 AC007325.2 VPS13A TMEM260 CFAP57 SPATS2L RP11-795F19.5 KDM5B MIEF2 GLB1L3 CLCN1 RP11-77K12.5 SP1 MTHFD1L PAN3 SGCD NXT2 POLR2A SCN2A GRAMD4P3 AP3B1 SRP9P1 NOL4 RP1-130H16.18 AGO4
SLC2A1 RP13-582O9.6 FIGN RAB27B BANF1 CSF2RA CSTF3 PMS2P1 ABL1 PROX1 INCENP TSPAN15 PLD2 SYT15 FZD1 AC018755.18 LAMB2 EFNB1 PLOD2 SLC35G1 LEO1 H2BC21 AC004754.3 MAU2 KIAA2013
KIF20A GBA1 NMU UGGT1 RP11-1305N21.3 RP11-566K11.2 U2AF2 TRMO EMILIN1 PLXNC1 EP400 TIAM2 GSTT2 H2AC18 SCX BOLA2 BUB1 UCP2 SRGAP1 BNIP3 BMS1P11 GIPC3 ODAD2 G6PC3 STC2
COLGALT1 PCDHB14 LRRC55 SLCO3A1 GPSM3 MED27 RP11-619A10.1 MICAL2 P4HA1 MGAT3 TBL1X EMSY ABCA1 FYCO1 SCD NEFH GOLGA6L5P SLC16A3 P2RX3 TRIM68 FAM241A AL513122.2 DDB1 ZMYM3 MCM4
MED1 LHX9 PRKDC FMC1-LUC7L2 TOP2B AF111168.1 NPHP3-ACAD11 AC090094.1 RASA3 PPTC7 RP11-815J4.6 KDM3A MN1 NEB ARHGAP15 ADAR DDIT4 RP11-403F21.4 RAB4B SPECC1L-ADORA2A AK4 PLA2G1B CDK3 RP11-195E2.2 ZNF654
FAM221B ISLR2 TRABD2B HK2 TMEM132B ADCK1 NDUFV3 CTNNB1 VEGFA SP100 PASK CIART EIF4EBP3 TAFA2 RAB20 PCF11 SMG1P1 ANKHD1 AC037459.4 NRARP LRRC37A3 MARVELD1 PLGLB1 SRRM2 SNRNP200
